Malotilate_Hs 766T
Homo sapiens, Harmonizome dataset Tahoe Therapeutics Tahoe 100M Perturbation Atlas

Malotilate perturbation in Hs 766T cell line (Tahoe Therapeutics)

Set type: drug perturbation
Association: gene-drug perturbation associations by differential expression of gene following drug perturbation
Measurement: gene expression by RNA-seq

Increased expression (100):
FLNB PODXL KRT6A BCL2L1 RPS8 MT2A IGF2 RPS3 PRRC2C RPS4X RPS12 RPL23 ACTN1 NDRG1 ATP2B4 KTN1 RPL5 DLGAP4 RPL11 SET RPL37 RPS2 MXI1 S100A10 MORF4L2
RPLP2 LAMC2 KCNK1 RPL12 NACA SEPTIN9 DUSP6 RPL17-C18orf32 RPL26 CAPN2 RPL36 RABGEF1 SQLE PTMA AKAP9 RPL37A TOP2A RPS27 ITGA2 PTPN1 ARL6IP1 MEGF6 MBNL1 ACBD3 GUK1
UBAP2L ASAP2 RACK1 ITGA6 RPS29 ARGLU1 RPS6 LMNA LUC7L3 SQSTM1 RPS19 PTPRF MKI67 FUS HLA-B ANGPTL4 RPS17 SFTPA2 ERRFI1 EIF1 PALM2AKAP2 RPL8 RPL7A WSB1 TMF1
YWHAG CTNND1 TPT1 RPL31 MED15 ZMIZ1 TIMP3 APP RPL9 NPM1 SDC1 ITSN1 RSRP1 RPL36A SLC35F3 SERINC1 MCL1 ERGIC1 CUL4B RPS14 RPLP1 IFIT1 ANLN KHDRBS1 RPS25

Decreased expression (100):
H1-0 POTEF IL1RAPL1 MYOF LOC112694756 CLU NAMPT CAV1 TGM2 CD55 HSPA5 HSPG2 SULF1 DPYD FTH1 CD44 DDX60L PTK2 PDE4D RBM39 MEF2A FOXP1 MTSS1 PHLDA1 APLP2
RAI14 KIAA1217 PDIA3 UBE2H DDX17 SLCO4A1 AHNAK SAMD9 CTNNA1 RICTOR CEMIP STC1 PALLD MBNL2 YWHAZ DOCK9 TXNRD1 RAB22A ITGBL1 GPRC5A ERO1A BLCAP SLC2A1 ANXA1 MSN
PFN1 ANXA2 SULF2 NEK7 SYPL1 EFNA5 SLC5A3 MARCHF6 HBP1 FAM3C HSD17B2 MAML2 PCDH1 DIDO1 PGK1 PPDPF TBL1XR1 FSTL1 RLF RABGAP1L SMAD3 NFATC2 ARFGEF2 NFIA TAPBP
RAD23B AP3B1 PTPN13 TES EXOC6B PDLIM1 HSP90B1 DPM1 PIK3C2A DLG1 SDCBP LGR4 ADAM9 PAN3 KDM6A P4HB LMO7 EXT1 CNOT1 ASH1L ZFAND3 FNDC3A RHEB LAMA5 NSMCE2
